# CPC002 VCAP 6H-rs 56812 hydrochloride-10.0

Organism: Homo sapiens
Source: Enrichr library LINCS L1000 Chem Pert
Set type: genes differentially expressed after treatment with a drug or compound
Resource: https://clue.io/

Up-regulated or higher (14):
- GLO1 (glyoxalase I)
- KBTBD11 (kelch repeat and BTB domain containing 11)
- EDEM2 (ER degradation enhancing alpha-mannosidase like protein 2)
- ACSF2 (acyl-CoA synthetase family member 2)
- EPS8L2 (EPS8 signaling adaptor L2)
- DUT (deoxyuridine triphosphatase)
- HNF4A (hepatocyte nuclear factor 4 alpha)
- TSPAN3 (tetraspanin 3)
- ITSN1 (intersectin 1)
- NUDT7 (nudix hydrolase 7)
- CEND1 (cell cycle exit and neuronal differentiation 1)
- BAHCC1 (BAH domain and coiled-coil containing 1)
- ADCK2 (aarF domain containing kinase 2)
- LIG3 (DNA ligase 3)

Down-regulated or lower (33):
AGK, AGO2, ANXA11, APEH, APMAP, ATOSB, ATP2C1, BMAL1, BMP3, CASKIN2, CASP3, CD81, CDC14B, CXCR3, DBP, DNAJC6, ENPP1, EP300, HLA-DRA, HMGCR, HNRNPH2, LOX, LSM14A, NFE2L2, NPRL3,
NUP93, PGAP4, RB1, RXYLT1, SHTN1, TMEM230, TPD52L2, XK
